Organism: Homo sapiens
Source: Harmonizome dataset Tahoe Therapeutics Tahoe 100M Perturbation Atlas
Set type: drug perturbation
Association: gene-drug perturbation associations by differential expression of gene following drug perturbation
Measurement: gene expression by RNA-seq

Increased expression (100):
MYH9 ALCAM ITGB8 DCBLD2 WWC1 ECT2 HIVEP2 VCL ASPH NEDD4L NRIP1 VMP1 SMAD3 HNRNPA2B1 TXNRD1 OSBPL10 BCAR3 APP MACC1 PICALM ATXN1 SNX9 ABTB2 TJP1 HSP90AA1
ZSWIM6 SPAG9 NCEH1 SVIL MPRIP SSH2 SYNE2 PDLIM5 MACF1 SPTAN1 SGMS2 MACROD2 HSPA8 EPB41L5 PTPRK AFDN GDA CLTC PPP6R3 SLC38A2 TRIO DSPP PMEPA1 TUSC3 CKAP5
PUM2 ZNF644 ZNF608 MKLN1 ANO6 ARIH1 RAB3IP IGF2BP2 H1-4 SLTM JMJD1C NFKB1 MED13 SIK3 MMS22L USP9X EXT1 SQSTM1 VPS13B DIAPH1 AP3S1 USP53 NR1D2 PARD3B MBNL1
PAPOLA PRKDC LPP WWOX IQCJ-SCHIP1 HUWE1 RUNX1 PPP1R15A DHX9 SRPK2 TOP2B RASA2 GOLGB1 PCLO ANKRD17 SH3RF1 KDM6A WAC TBL1XR1 SETD2 SENP6 DHRS2 FBXL17 PDE4D INTS6

Decreased expression (100):
TMSB10, NDRG1, HSPA5, GAPDH, IGFBP3, AHNAK, POTEF, MT2A, HSP90B1, FTL, HMGA1, RPS6, LDHA, CCND1, PTMA, SIPA1L3, PKM, P4HB, KRT7, LOC112694756, LIMCH1, TPM4, S100A6, TPI1, ENO1,
SHANK2, KRT19, PDIA3, AGAP1, GNAS, TBC1D22A, FNDC3B, P4HA1, DSCAML1, RBMS3, GNPDA1, RPL23, PFN1, LASP1, NSRP1, ANXA2, RPL34, SPINT2, TTC3, ERO1A, ITGA3, NUCKS1, RPL35A, FLNA, RPS19,
CAPN2, UBE2D2, PTPRF, ZNF609, CD44, CAPNS1, RPL28, SRGAP1, TUBB4B, ATG7, H1-0, PCED1B, B2M, TIMP2, NEK6, PPDPF, CDCP1, IGF2BP3, ZFP36L1, KLHL29, COTL1, HSPG2, PTGS1, PRKRIP1, EGR1,
RPS24, LGALS1, F3, CALR, JPT2, ITGB4, ADAMTS9, AKAP9, SH3TC2, RACK1, MAML2, ACTG1, IARS1, RTN3, HKDC1, VEGFA, ABCC3, RBPJ, PTPN12, RPS11, LMAN1, MROH1, LRRFIP1, NT5E, PHLDB2

Gene list: Mitoxantrone (dihydrochloride)_HEC-1-A
Mitoxantrone (dihydrochloride) perturbation in HEC-1-A cell line (Tahoe Therapeutics)
